GSE216273,GSE216292 0 V 3 PALBOCICLIB HUMAN
Homo sapiens, Enrichr library RummaGEO DrugPerturbations 2025

Study: GSE216273, GSE216292
Set type: genes differentially expressed after treatment with a drug or compound
Resource: https://rummageo.com/

Up-regulated or higher (1321):
AJM1, SYT5, SCN3B, WDR59, FGF14, MEGF8, SPATA31H1, EMC10, MYBPC3, COX5B, FLYWCH1, GRHPR, AMBRA1, TIMMDC1, NMNAT2, RGS11, CAMKK2, TLE6, MLLT11, LDOC1, ADO, CST3, TARS2, CLIP3, PDHB,
H2BC5, CRTC1, SCPEP1, MCF2L2, ZBTB33, PYCR3, AKIRIN1, ATP5MC2, ERLIN2, CROCC2, PARVB, TLCD3B, MPLKIP, WNT8B, TEP1, MORN4, CHURC1, FAM163A, UBE2H, MYCBP2, TMEM94, PRKCZ, LYRM7, VPS41, PCDHA11,
ZMAT3, SPIN3, VPS28, TPCN1, BLCAP, EIF2A, RNF103-CHMP3, MTMR14, TBCEL, EFCAB10, TTC5, DNAJC30, C2orf81, CLHC1, RPL29, PNCK, ZNF397, ANKRD34A, STEAP3, MIMS2, EIF3H, CNNM2, PSMB10, KDM5B, LACTB,
GAA, RPL39, SARM1, GPATCH2L, NSMF, ATOSA, MYO7A, SLC2A6, ZNF594, GM2A, NDUFA10, ATF6, NECAB3, MXRA7, CHODL, EDEM2, P3H4, NBR1, GLIS1, SLC25A23, MAPKAPK3, MKRN1, ABHD1, TUBB4A, TOLLIP,
MAPK8IP3, ERLN, PDCD6, UROS, DYRK1B, GSTZ1, ZFTA, SERINC3, RSF1, CHORDC1, DDX24, SEMA4G, SH3BGRL3, ODAD3, ICA1, TMT1A, IP6K2, TRMT5, CCDC163, GSTK1, CBR4, DIS3L2, ADGRE5, KLHL24, ATP6V0A1,
C10orf88, MFSD1, ZDHHC24, GYS1, ACP6, CRYBB2, ARC, SKIC2, H3C13, MICU3, CASP9, CCDC188, CRTAC1, ZNF616, ATP6AP1, RPL36A, PHB2, CBY1, LIMK2, OGA, CD59, PIGP, TSPO, SERINC1, ICAM3,
C1RL, TPRG1L, ZSCAN30, PICK1, SCG5, NACAD, RPL37, PLXNA3, P2RX6, PDE2A, NCAM1, RPS4X, TSC22D3, SLC33A2, TMEM164, PARS2, TMEM25, TSTD1, ISLR, SRRM3, RENBP, PNPO, RSPH1, MRPL33, SBF2,
TM7SF2, GRAMD4, STX11, ATP6V1A, INTS3, HYKK, PCDH15, CYB561, PHF23, NOB1, GATA2, PIK3IP1, RFXANK, RPS8, CADPS, FZD5, HMG20A, SRCIN1, ZFAND1, EIF3L, IVD, TMEM63B, NDUFA7, NADSYN1, MECR,
TPD52L2, SHISA5, TCEAL4, TOMM7, DGKQ, PSKH1, HSD17B10, FAM219B, IFI27L2, SOHLH1, GRK5, H3-7, UTP14A, BRSK1, HNRNPH2, MINDY1, SLC35D2, PLEKHB2, ACADSB, SESN3, SPATA32, ZNF610, ZNF513, ABCC4, CHRFAM7A,
BRD3OS, RPS17, CLSTN3, IL5RA, PHOX2A, ZSCAN23, PAFAH2, ZFP3, RPL15, RMP64, ATP6V1H, THOC5, RFX5, ZNF883, CACNA2D3, CD55, RWDD2A, PPP2R5B, CSNK1G1, SH3TC1, ATCAY, VPS33B, ERC1, PCDHB14, SMIM45,
TSC22D1, PYGM, C9orf85, DOCK7, PDP2, DCTN1, LMTK3, DPP3, MADD, MIB1, PABIR1, SLC38A10, COMMD6, SHC2, KLHL28, DEAF1, FGD4, CGREF1, TSC2, SLC35H1, RPAIN, FBXO10, ATP5MC1, RAP1GAP2, INPP5J,
RPLP1, MRPL50, RAB33A, GSDME, COQ10B, FKBP7, WIZ, F12, RPLP0, DNAAF9, CLASP1, PRUNE2, FHOD1, KDM6B, ASB6, PPARA, DNAJB14, NEK9, EXOC7, NPBWR2, RPL32, PLEKHM3, MMS19, ADAMTS7, MAN1B1,
RNF19A, TMBIM1, BPHL, SNX14, CYFIP1, SKIC8, LYPLA2, APMAP, SPPL2A, CORO1B, ABCC1, WDR86, RPL26, RPL5, SCO2, ASIC1, TOMM20, OPTN, ABAT, SYBU, FBXW9, ADAMTS17, KLHL7, GLCE, L1CAM,
TMOD1, PGLS, ADCY7, RPS23, SMIM29, SPRYD3, C5orf24, PMS2, MSANTD4, MPG, ACO2, CRYL1, HEXD, VCF2, GFUS, TSPAN17, ABCG8, CCDC78, CFAP126, ZSWIM4, BTBD9, DNAJC12, ARMCX1, FAM8A1, RNASEK,
ANO5, CNTNAP1, MMP11, RETREG3, UBAC2, CTTNBP2NL, STMN2, ATRN, CTPS2, TUBA1C, EEF1B2, STMN4, TRPC4AP, SND1, SCN2A, ZDHHC9, TYW2, WDR35, NUDT16, EAPP, ZNF780A, BLOC1S3, PTRHD1, MRPL13, TMEM150A,
TMEM230, COX7A2L, COA4, LMBR1L, MRPS25, CLIP4, RAB2B, CLN8, CNGA3, DDC, RABAC1, SPHK2, EXOSC4, CDS2, TCEAL1, PISD, DHX57, NRSN2, SYNPR, SLC6A2, GRAMD1A, MFSD12, SPG11, CRMP1, APH1B,
SPPL2B, SGPL1, PLEKHM1, PDCD4, GNPDA1, SYP, SESN1, OAT, MYG1, RPL7A, SYN1, MXD4, RNF170, ARHGEF17, PPM1N, BSDC1, TMEM231, DMAC1, IMPACT, DYNC2LI1, CABIN1, CTC1, SRGAP1, DRC7, SLC9A5,
AKT1S1, SLC25A39, METTL8, ADD1, RINL, COLEC11, GSTA4, PLCD4, TRO, ARIH1, FBRS, NLRX1, NOA1, SLU7, MIA3, ANKRD46, GDAP1, SESN2, PBLD, HTR2C, WNT6, ULK1, SDC3, SLC20A2, BCL2L13,
PLPPR2, TRAPPC11, CERCAM, ARSA, APRT, MCCC2, MAX, CCDC32, FHAD1, SEZ6L2, G6PC3, ASPNAT, POLM, ATP6V1G1, RPL34, TRPM4, CCDC25, PCDHB6, COPG1, PFKFB2, HINFP, UNC13A, TSPAN31, SAMD10, RANBP17,
CCND1, KIAA0930, MBTD1, DECR2, FAM216A, DPH5, PLBD2, EXOC6B, CHPF, NUDT17, SALL2, LGALS3BP, COMT, EMC2, SLC12A9, ATP6V1F, DNAAF4, YPEL2, TOM1L2, RNF41, POLR3E, FIS1, WIPI1, GPR173, EHHADH,
ELP2, CCS, LRPPRC, FYCO1, ARVCF, CDK20, TP53INP1, IFT70A, COPZ1, SYF2, SIAE, RWDD2B, SLC75A1, ZNF277, TUT7, SFXN3, UQCR11, MCCC1, POLR3A, ATP13A1, AP2B1, RSU1, CDC42BPB, LAMTOR4, L3HYPDH,
BTG2, ARHGAP18, TRIM4, NFASC, CTNND1, ROGDI, RALGDS, ZDHHC11, QTGAL, CFAP263, TTYH2, SCRT1, MAGED2, ASMTL, RPL18A, RACK1, CHRNB2, RPL37A, NIT2, FKBP1A, RPL30, NAT14, PLSCR3, SYCP2L, SINHCAF,
FES, PAAF1, TMEM115, D2HGDH, AGO1, GALNS, ASIC4, DECR1, MEAK7, TMEM169, ZFAND6, GDPD1, PEX7, VPS9D1, MMP2, PCDHB10, PRKCE, ZNF174, KCTD10, ACTR1B, PNRC1, APOL2, TLE4, SYT1, PDPR,
FAHD1, RAB36, SLC26A11, RPL4, KDM4B, SLC4A3, NACA, PITPNA, PLPP6, RIMBP2, ACAD10, NLN, PEX19, DISP2, ACAD8, MPV17, SLC35A2, ODAD4, GSTT2B, GALT, ARL8A, MKNK2, SMKR1, RTL8C, ADAMTS13,
SPTBN4, GGA1, TERF2IP, RUNDC3A, RMND5A, SNX29, TECPR2, RETSAT, RNF146, PRAF2, LAMC1, EME2, B3GALT2, CLBA1, ITFG1, RNF112, CD44, VAT1, PRKAR1A, PIK3C3, SPTBN2, PFKM, PRDX5, DGKD, GOLGB1,
RPS11, TWNK, BAZ2A, EEF1A2, ZKSCAN1, GABARAPL1, MBD5, KLHL20, ABR, CD177, RNASEL, GLMP, NREP, SLC25A6, PCMTD2, SLC39A13, TCAF1, BUB1B-PAK6, EEF1AKMT4, CPLX1, FBXW5, ARL6IP5, MTFR1L, GRN, MOSPD3,
PACS2, LTAP1, PKD1L1, EIF3E, PCSK1N, SIDT2, HEXA, PTPRS, POLR3GL, PEX16, SMIM18, UBQLN2, ACTR10, P2RX5, DNASE1L1, CD163L1, SARDH, RPP38, GOLGA8B, TRIM46, EEF1AKMT4-ECE2, PDCD11, ARL14EP, TUFM, SLPI,
PKMYT1, ACD, CALD1, PGGHG, KCNT1, FKBP1B, B4GALT7, TTBK1, USP20, FBH1, NCDN, PLCXD2, ZNF837, JAK3, IGBP1, MAP3K12, DRG2, ATP2B4, TXNIP, CKMT1B, INTS10, PCNX2, SULT4A1, PEX11B, TBC1D9B,
MBLAC2, ASAH1, FHIT, ASB13, CES3, SGSM1, LYRM1, REC8, FCSK, BORCS6, LSAMP, IMMP2L, SLC43A2, ZBED3, ACP5, PLXNB3, USO1, CREG1, SPATA20, SLC33A1, TKFC, LRRIQ1, FAM234A, CADM2, HEATR5B,
TMEM120A, TNFRSF10C, JUP, PTGES2, OTOF, NDUFS2, PODXL2, INA, GLCCI1, COPA, PCDHB16, CHD6, TSPYL1, RPL27A, VWDE, KLRG2, ARL10, LCA5L, TRAPPC6A, LTA4H, NCSTN, GCSAM, LRFN4, NALF1, RNF13,
BTN3A1, EEF1G, RPL6, QDPR, DNAAF8, NOL6, SNRPN, SAT2, MARCHF2, PRRG1, STRIP1, HELZ2, EPN2, PEX11G, POLR3D, RPS10, ISL1, DMTN, MARK4, TTC3, EMILIN2, CCNG2, PCCB, TAX1BP1, KCNN1,
ZNF875, RPL3, TRADD, NOVA2, CTNNA2, CXXC4, CAPN1, COG6, IDH3G, SPRED3, CIAO1, LASP1NB, LGMN, ZDHHC1, NME7, GNS, KDM4A, ATG14, PCDHB15, TH, PRR7, SYT12, ZFAND3, RPL35A, C6orf89,
RHBDD2, CACNA1B, PWP1, NISCH, KCTD21, EFCAB6, PYROXD2, PGAM2, DRC12, ZNF581, DOP1A, UBXN6, RAB40B, CYGB, COX15, DZIP3, RHCE, GDF11, ATP7A, TSNARE1, ALDH4A1, RHBDD1, BEX2, FIG4, HADHB,
ZBED6, ZFYVE1, BRK1, MGRN1, PIK3R3, PORCN, NME3, RAB4B, ZNF564, EVI5L, GSTM2, MAN2C1, PCDH1, TOM1, ETFRF1, SH3PXD2A, C2CD2L, CES2, BRWD3, WDR12, MAPRE3, GFM2, VPS33A, EPHX2, UNC79,
GABARAP, ATP1A3, AFMID, SSR2, SPTLC2, NMD3, WDR47, PCOLCE2, FKBP10, BECN1, NOMO1, IPO13, TCTN3, CSNK1D, PEX26, DNAL4, IFT46, DCUN1D5, FMNL2, AQP6, ZSWIM8, KRTAP11-1, TMEM132A, PREPL, P4HTM,
REEP2, UNC13D, SNCA, RPS27, COX7C, MXI1, SPG7, MYT1L, NECAP1, MOAP1, SLC6A19, ATG13, MXD1, RPUSD3, C4orf50, ERCC2, VPS18, FUT2, GRINA, CCDC9B, TMEM167A, FABP6, PCDHGC3, PLA2G6, MCF2L,
ACAA1, MCRIP2, GSTM3, POFUT2, CIAPIN1, FAM117B, YBEY, TRMU, SVOP, MOK, SATB1, MEF2D, GNG3, TMEM43, ANKEF1, GNG2, CPEB4, NOL4L, ACOX3, HYAL3, SPACA9, IPCEF1, ECH1, RTKN, LANCL1,
RPL22, CFAP68, ST13, ASTN2, UNC13B, LIAT1, TMEM219, GATD3, EHD3, GGACT, CHIC1, RPL31, FGF20, RPL23, B4GALNT4, RECQL5, FAM120B, DESI2, VIPAS39, CACNG7, NRXN1, SCAPER, LRRTM2, SCFD1, SGSH,
DRC9, SLC38A7, ISG15, GTPBP10, IL12A, RPL12, SSR4, VPS39, CYBA, ERCC5, RTL8B, KIFAP3, ZDHHC8, ZNF425, ARL6, ZNF367, ERBB2, SYT3, RPL19, RUSC2, FAH, EML2, KCND1, YDJC, KLHL35,
SMIM20, NCKAP5L, LRSAM1, RHOQ, TMEM204, RUSF1, BBS10, NDUFB5, FUCA1, MISP, THTPA, SNX32, NFAM1, PHKA2, ZMYM2, TSPYL2, BET1L, UCHL1, RPL36, GSN, DELE1, ITPA, ARSG, SPATA2L, PIK3R2,
TUSC3, RNASET2, SRSF8, RAB5B, TIMM8B, UBALD1, LAMTOR5, YPEL5, PMPCA, ZNF81, POLD4, RHOBTB1, ZDHHC2, TM2D1, UFM1, ZNF516, EEF2, SHC1, ADARB1, ARSD, NBAS, BBS12, GDI1, SEMA3E, SLC6A15,
COG5, MAP1LC3B, KCTD13, CFAP157, TNFRSF21, ERGIC3, MRPL30, KIAA0319L, PCDHGA1, CCDC33, PPIP5K1, TMEM63C, MED24, RPS25, ZNHIT1, ATOSB, CUL7, ACY1, ZSCAN18, RPS18, ASL, RPS6, NIPSNAP1, ZNF791, BCAS3,
ALDH1L2, RGS16, PPP6R2, GRIPAP1, DNAH1, DOCK6, AQP10, GPR108, FIBP, ACAD11, PIP4P2, ZBTB7B, ADGRB1, SLIT3, ARFGAP1, GHDC, TCIRG1, ARHGAP27, RIBC1, GNAO1, ZNF556, C1D, RECK, ABCC10, CACNA1H,
PRRC2B, PGM2L1, PRCD, GREB1, FITM2, MRPL10, TRIM69, YIPF2, RAP2A, GLT8D1, BBS1, GBGT1, GLYAT, TTLL11, PLTP, RPS3A, ALDH2, SIL1, PLEKHH1, MBTPS1, SLC25A42, RPS6KL1, TTC19, AARSD1, RABGAP1L,
ZNF627, TECPR1, TFDP2, TMED4, CTTN, CAMTA2, GIGYF2, MOV10L1, TMEM256, NAP1L3, EEF1A1, SLCO5A1, ACOX1, FCRLB, ARHGEF25, PRKACB, LZTR1, C19orf12, OXA1L, GPR155, BTG1, SDSL, ALOX12B, METTL22, SAMD15,
POLR1D, CCNDBP1, DHDDS, CRELD1, LIMK1, POMGNT1, DCAF8, MATCAP1, AOX1, IDS, LRRN2, TSPYL5, NBDY, ARMCX3, ABCA7, CHRNA3, SEMA6C, PWWP2B, RPL11, TP53INP2, KATNIP, VEZT, TRIM21, LRRC41, NCBP2,
ANXA6, RPS28, HS6ST3, COX7A2, IL27RA, PLEKHA6, SURF6, GPD1, LMTK1, TTPAL, PMEPA1, WDR13, P3H1, SSTR3, TP53BP1, TSPAN7, PI4K2A, SH3BGRL, NSUN6, C12orf76, CPT1C, KATNB1, OPRL1, ZNF677, ADCK1,
PTPRN, FEZ2, BEX4, KIAA1671, CHMP1B, ATP9A, KDM5C, GKN1, ALG1, PCOLCE, STX1A, RHOB, BCDIN3D, ZFHX2, ARL15, GOLGA2, YIF1A, C6orf120, TRIM36, ZER1, SYNJ2BP, ORAI3, URGCP, RAB3GAP2, EXOC1,
ZNF641, FAM13A, CXCL10, ST8SIA3, TMEM192, MED12, FANCF, BORCS5, TRAPPC14, PTTG1IP, SOAT1, KLHL9, DNAJB9, NUDT11, FAM117A, MEX3A, DNAH5, CTSD, PDE6B, TMED3, PHKA1, ZNF391, PTRH1, OLFM3, PEX12,
PCDHB13, SNX12, EXOC3, PNMA8A, STAT3, DBN1, RABEPK, SDHC, ANKRD42, RPS13, PLPP7, EPHA10, BPNT1, TIGD7, COQ6, IGSF9B, VPS35L, PINK1, NAP1L5, CIPC, EIF3F, SARAF, RNF123, SYN2, PEX5,
HAGHL, NUBPL, XPO5, UBE2D4, STRA6, DENND3, MYL6B, CARNMT1, SEMA4F, NAA10, ADCY5, EXOC3L1, CKMT1A, CUL9, WBP1, PSEN2, SYMPK, ATXN7L3B, FAM174A, SUMF1, SPATA7, PLD6, ST6GALNAC4, MAVS, FNDC5,
PMPCB, ZFYVE28, B4GAT1, NOMO3, CXorf38, GDAP1L1, SCGB1D1, TDRP, ICAM2, IFT74, FAM110B, DDIT4, AMPD2, TPT1, ZNF99, MAN2B1, VWA8, STXBP5, SUOX, INPP4A, DUSP4, ATP10D, ZNF320, HLA-C, UTP3,
EIF3K, RPL17-C18orf32, FAM162A, SLC18B1, TOMM34, SYNGR2, HOMEZ, EIF4G3, TTC12, ITGA3, SHANK1, CCDC40, PCDHA10, ZNF697, NPDC1, GMIP, NOMO2, IDUA, TCTN1, ABCA3, CAMKV

Down-regulated or lower (1613):
GINS4, HNRNPA0, SNRPE, RANBP1, PIH1D1, EXOSC9, MBD4, PUM2, ZNF410, SENP1, MLLT1, DDX46, C1GALT1, COPS3, LAGE3, ZNF331, TAF1B, KLHL25, TRPM7, GPSM2, DOLPP1, MAGOHB, DNAJC21, FBXO5, DPY19L4,
FMR1, HSD17B11, MORC2, MAPRE1, RNASEH2A, NCAPG2, EED, SMPD4, DIAPH1, MAP3K21, SLF1, SGO2, PLCXD1, HROB, CHD1, MRE11, TRMT2B, HAUS7, TBC1D1, MKI67, MPPED1, RAD54B, SNRPD2, PPM1E, DDB2,
CYB5R5, CEP78, ZWINT, NUSAP1, DGKZ, ERCC6L, MTMR10, CENPA, NTAQ1, RBM17, LRP11, TANK, CHRM2, WDR76, BUB1B, GPN3, PKN2, WASF2, TIAL1, CWC25, MANEA, SEPTIN10, FAM168B, OVGP1, MLH1,
NOC4L, NR2F1, YEATS4, DCLRE1B, SLC19A1, CENPS-CORT, FTH1, RNF121, POLR2D, IL18BP, MTCL2, SDC4, ARHGAP42, GIT1, HNRNPUL2, NDUFAF6, U2AF1, NUP62, DONSON, SDC2, CDKL1, PRPF38A, PHLPP2, TMEM131L, NCOA6,
CEP192, OIP5, GAS1, E2F8, CFAP20, POGK, TMEM109, HNRNPF, MESD, WDR90, PPM1B, CDK2AP1, GINS1, ENDOG, ENY2, ATXN2L, TECR, PHF19, CCNK, SFPQ, ITCH, TYMS, TAF6, CDKN3, CHAF1A,
TIPE1, DENND10, SNRNP200, HMGN1, RAPH1, DEK, FUBP1, DPF1, NIF3L1, NR2C2, SNRPC, CCDC50, KMT5A, CDK11B, TP73, ASPH, AKT1, ALG9, SLC25A28, RUVBL2, TCP1, XRCC2, PAQR3, MED22, HSP90AA1,
PCF11, TTI1, TEX15, TSLIG3B, DVL2, TUBG1, CBFB, NAPEPLD, PFN1, XPO7, CHEK1, TAF9B, CCDC34, B3GLCT, DSN1, CAND1, SLC37A4, ESCO2, C1orf174, RPL39L, AARS1, RBM15B, AOPEP, MASTL, NASP,
SSNA1, REXO5, BLM, HNRNPC, P2RY2, KIF2C, TOP2A, FOXRED2, CALU, ANP32B, HDGF, NUP107, TIMM23, ERH, ARHGAP10, MAN2A1, ELF2, HRAS, TUBB4B, U2SURP, HMGB1, HP1BP3, SNRNP25, NUP62CL, PSMD11,
GJD3, DPY30, POLA2, DOK1, HIRIP3, MAZ, SKA2, TBP, NSD3, SLC71A2, HAUS4, ANKRD13A, ADGRL2, APOO, KIF23, SOWAHC, VCF1, HAUS8, PMM1, MAT2B, ESPL1, DCLRE1A, GTF3C5, TFAM, KLHL23,
FANCD2, SOAT2, FAR1, VOPP1, CHST14, PRDX4, H2AC20, ANKRD9, NT5C3A, FBXO43, NR2C2AP, ZNF142, RUSC1, CDC45, TACC3, SACK1D, CDK5RAP2, SUN2, CNTRL, PSMG1, CCHCR1, HASPIN, PRR11, ANKRD10, ZFP36L2,
VRK1, C2CD3, PHF13, BTG3, KIF4A, MCM6, DAND5, MED4, GRM2, VEGFC, RB1, NUP188, FEM1B, MCUR1, WDR5, KCTD3, TMEM170A, HELLS, PATL1, RDH10, TMX1, NUP58, RTEL1, HMGB2, MYH10,
NHLRC3, CTNNBL1, ILF3, CEP43, TUBGCP3, C21orf58, CNRIP1, BIRC5, TICRR, POLR1G, ANAPC15, PM20D2, ASAP2, ENOPH1, RBM26, KIF11, U2AF2, PPP4R3A, MIDEAS, SART3, DTL, SFR1, IER5, RUMY3, ILF2,
BRIX1, NEDD1, TPM1, WAC, PUSL1, G6PC2, SGCE, GINS2, MRPL9, SCML2, MCM4, MYH9, DOCK11, RANGAP1, KLHDC3, POC1A, LYAR, MAPK1, PAQR4, GNB3, GABPB1, TRABD2B, DNMT1, ALDH3A2, GLE1,
TJP2, TRMU, PRDM5, PPP2R5D, RDX, DCTN3, DDX39B, POLE, RSBN1L, KRABD3, NDC80, TFRC, NRIP1, POC1B, SLC2A8, RACGAP1, CMC2, TACC1, KCNC1, TDP1, GANAB, ANXA5, EEF1AKMT2, CDKN2C, PTBP3,
DZIP1L, C18orf54, RAD54L, ZNF385B, LRRC14, GGA2, NUP155, PACSIN3, ZNF367, EIF4EBP2, TOX2, HIP1, CAMK2N2, BCL7C, NUP205, LUC7L2, ALYREF, LARP4B, KCMF1, HINT1, SUMO2, CREBZF, ERI1, SYNE3, TMOD3,
DHTKD1, ATAD5, ZNF184, SAXO6, PRC1, SF3B2, MRPS35, EXO5, HSPA2, NPPC, ANKRD28, GXYLT1, JOSD1, INTS7, DHX34, IMPA2, E2F2, POTEF, WWTR1, NCAPD2, TMEM116, CASP7, ZNF483, CAPN15, CNIH2,
PALS1, JPT2, USP37, HMGXB4, CLPTM1, TCOF1, FEM1C, USP49, UTRN, PHF2, KLHL22, DCAF4L1, GNL1, CDCA8, ENHO, CENPU, SART1, PAF1, SPOPL, PMF1-BGLAP, CFDP1, CDC20, CNTROB, UBE2T, TCEA1,
TSEN34, CENPM, PGM2, NUP93, MMS22L, RHNO1, C8orf88, MAP4K4, MAP3K4, TRIM59, POLH, PDLIM3, RFC4, SLC20A1, ELK4, CCNB1, DESI2, RUMY4, DPEP3, SPART, LONP1, CHUK, UBL4A, FAM76A, DDIAS,
NUDT5, CUL1, CHCHD3, B4GALT1, RBBP8, SP4, CDT1, ETV1, SAMD1, NUP160, LETM2, HNRNPD, BLTP3A, ZDHHC6, TBL1X, BRIP1, CDCA5, EFHD1, CCDC150, FABP5, UBE2S, ANKRD54, RAD23A, TARDBP, FAIM,
TADA2A, FBLN1, POLR3G, MTFP1, MAD2L1, VBP1, SLC9D1, PPP2R3B, HMGN2, NDUFA6, SDC1, SMCHD1, CNTLN, CALML4, TOE1, CCDC117, TCERG1, NCAPH, GABPA, NPR2, ADAMTS3, ANKLE2, NEMP2, TULP3, SNRPA1,
ASRGL1, RDM1, WTAP, DCPH1, PSMC3, SPECC1L, BAG3, CLN6, PLP2, STRN, OXCT1, NRM, RCC1, GPT2, NUBP2, TIGD3, SFT2D2, SF3B4, CCDC59, DEPDC1, NT5DC3, CHCHD2, KIF24, NOP56, MYBL2,
KIF18A, GINS3, ATP11B, PRPS1L1, RBBP4, MCM3, CANT1, SUV39H2, HMGA1, HNRNPA2B1, MSH6, E2F1, ALMS1, GK, XKR5, ADM5, NUP153, NCAPH2, RBBP5, RAB5IF, CDC42EP4, PA2G4, RAD9A, PCDH18, H2BC14,
GABRB3, SHLD2, PRIM2, MRTO4, PHF10, UBN1, FBF1, RANBP3, CDC27, MCM5, ADNP2, CBX1, TEX30, CDK2AP2, MRPL51, PLSCR1, MND1, C4orf46, GMPPB, FAM76B, NEURL1B, CDK1, RBBP7, RNF144A, SIVA1,
PCNA, RANGRF, RP9, HDIP1, MICAL3, RWDD3, MYSM1, ABCB10, FEN1, C2orf69, DOT1L, SEH1L, BRD1, ANP32A, TMPO, ZCCHC8, KIF20A, FOXJ2, DHDDS, RASA2, THAP12, ACTL6A, KBTBD7, CBR3, SRSF1,
KRIT1, ATAD2, TPI1, IRX5, HILPDA, PPP1CA, MTA2, NABP2, SPC24, RBM15, CREB3L2, NPTX2, PRIMPOL, AP1M1, SUDS3, CTCF, ZFAND2B, TMEM209, DNMT3B, RMI2, SESTD1, UBR7, SNRPD3, NAA16, SOX11,
PRXL2A, CENPO, ACD, TMEM200A, CEP55, HUNK, PPFIA1, WDR53, NACC2, TMEM106C, SPCS2, CHTF18, DDX39A, NSMCE4A, CEP295, MCM9, POU2F2, PAICS, ARHGAP11A, ZNF706, SMC4, TUBD1, TK1, RTKN2, CARHSP1,
SLC1A4, KLHL15, ENAH, PI4K2B, ETS1, RNASEH2B, SHMT2, PDS5A, TCF20, CSTF2, SHISA3, ASPM, HAS2, ARHGAP35, H2AZ2, PRKAR2B, CEP57, IPO5, TCF7L1, ISOC1, MUS81, CPSF6, GUCD1, PSD3, TRAM2,
SMYD5, UGP2, SPPL2A, SLC1A5, IQCB1, BUB1, EXO1, RAB23, DYRK2, SUPT16H, RELT, NAB1, LIX1, IQGAP1, MIER1, HNRNPAB, CCDC18, ARF6, HJURP, YWHAE, CCDC15, EXOSC10, PPIH, DROSHA, ARHGEF39,
CDKN1B, ERLIN1, B3GNT5, ARHGEF6, RAN, LIN9, PLXND1, CFAP119, IFRD1, CDKN2AIP, UXT, HAUS2, CLSPN, RNF26, SLC36A4, POLA1, FLT4, ZNF689, FBL, PYGO2, MUSK, FAM107B, KANSL3, SEMA3C, OTULIN,
SNRNP48, NCBP3, SORT1, ZNF28, KANK2, RAD51C, HACL2, PABIR2, PBK, DHPS, EMC8, C5, MBNL1, NRF1, PDE4A, SAE1, DCUN1D4, NDUFB6, EMP2, RBMX, FBXO34, SNRPF, SLC25A15, MCM7, STAG2,
SFMBT1, NECAB1, SGO1, SIPA1L2, SHMT1, FNIP2, RAD21, DHFR, EIF4H, EZH2, POLD3, ESS2, HAUS1, CDCA3, SCML1, POLR2C, GEN1, MPRIP, ANP32E, SOAT1, ZNF180, HERC3, ZCCHC10, ASH2L, HDGFL3,
RAD23B, MRPL18, PAPOLA, NCAPG, FANCC, SHCBP1, ROCK2, PTMA, POGLUT3, TCHP, NELFB, DCN, SMN2, TOP3A, OTULINL, USP54, SMARCD1, CENPK, ITPRIPL1, COA1, FBLN5, RAP1A, NEMP1, ZNF592, HMGN5,
HSDL2, SPIDR, DAG1, FAM133B, COMMD8, LNP1, MTBP, TRDMT1, ZW10, TMEM97, ARPIN-AP3S2, EML1, RBM14-RBM4, TUBGCP4, CEP250, PHLPP1, GSR, TSPAN14, FUZ, SSH1, CDK2, UPF3B, SPC25, EIF4A3, TTC13,
FZD8, HIPK1, FUS, SLBP, CDCA2, BLMH, RUMY2, DPYSL2, RAPGEF5, RFWD3, ADRM1, RAB33B, FAAP24, PIMREG, NUDT21, MCUB, CABLES2, RFC2, HMMR, DNAJC9, NFATC3, PARP16, ZNF718, OAS3, SLC12A2,
IRS1, ABHD12, KIF18B, ESYT1, KNSTRN, DBR1, DAZAP1, RECQL, DLGAP5, CENPH, TENT5A, DDX55, TAF5L, SRRM1, MGME1, ECT2, CIP2A, GPAA1, PNN, NHEJ1, PANK2, HACD2, NNT, AURKB, KATNA1,
ARL6IP6, SNRPG, HMCES, RRM1, PAXX, EYA4, LDHA, KCNAB3, SNTB2, NEDD4L, TMEM123, NOP58, POU2F1, TAF4, KPNA4, CDC25B, KPNB1, UFD1, FOXP4, VPS4A, HSPA13, HSPA14, DNA2, DUT, NPY2R,
PEA15, UNG, PPP5C, SERTAD2, WAPL, STOX1, CKAP5, MRPL41, ARPC5, KHDC4, APEX2, NAA50, GAS2L1, ICOSLG, PRDM1, PCLAF, CXXC1, DNAJC8, SF3B3, TIMELESS, ANKRD18B, ZNF83, CNOT7, ABHD11, PLCL2,
FN3KRP, DYNC2I2, NEK4, CSPP1, CRISPLD1, XPOT, NEIL3, ARL5B, FOXD1, PRELID2, RNF168, FIGNL1, CCP110, CTNNAL1, GMPS, ACYP1, POLR1A, THAP7, RAD51D, UBTF, TIPIN, HS3ST3A1, TUBA1B, PPM1G, AURKAIP1,
BUD13, XRCC5, TCF7, PLK4, TNPO3, PCGF2, TONSL, ETAA1, INCENP, PHGDH, KIF5B, HAPLN3, PTPN11, QKI, HNRNPM, PRKCA, DDX3X, SKA3, POP7, ILKAP, BAX, ZNF639, TMSB15B, PPWD1, SYNCRIP,
B3GALNT1, EIF5, XRCC6, PKN3, TMEM107, SEPTIN7, PHF5A, FANCA, OAS1, KCTD17, MSL2, USP7, SMC3, PRPS2, YY1, GLO1, ADI1, PPP2R3C, OPN3, CFAP20DC, TRIP10, RUMY1, CWF19L1, C19orf47, SNX7,
NUP43, SF1, HAUS5, API5, TAF3, BRI3BP, BANF1, POLE2, CEBPG, NGDN, SNW1, TPX2, IFT25, PCM1, ZNF511, SPATS2L, LSM3, MMP1, MRPL11, PTGES3, HPS3, AP1M2, SNRPA, POLR2J, EPB41L2,
ARHGEF16, PRPF38B, MXD3, MDC1, IDH2, RNF169, MCRS1, LBR, CCNB2, CALM3, VSIG10, RECQL4, PRPF19, BRCA1, SP2, UBA2, H4C15, PARP1, CNIH3, HADH, KNL1, NXT2, PARP2, RLF, PCNP,
APPL1, SMARCC2, DEPDC1B, ENDOD1, KPNA2, INF2, UBE2I, SKA1, NOL12, NEK2, CEP97, POM121C, ZMYND8, CDC14A, ADAM9, MTHFD1L, TFDP1, DDX23, DR1, MELK, PSRC1, FANCL, EFNA5, NRGN, CBX5,
ZGRF1, DGCR8, ABI2, TUBB, CENPW, SYNJ2, PLK1, VANGL1, DIPK2A, CTDSPL2, CENPB, FANCG, NUCKS1, SRSF10, PELI3, CNIH4, ATF4, CPSF2, KDM2B, GDNF, AURKA, GCLM, LNX1, IER5L, MPC1,
PTPRA, SH3BP4, ADD3, PPP6R3, CSRP2, EXOSC8, ARL4A, RMI1, RAP1B, BRD8, COMMD4, NF2, INTS4, PKMYT1, RPS6KA3, RASSF8, CEP152, MBNL3, ERBIN, OSER1, POLK, STAMBP, FERMT2, MYBL1, PRIM1,
PHF12, ACAA2, LMO4, BRD7, ACBD6, FAM161A, MRPL39, CENPN, UHRF1, APIP, OSBPL11, ILRUN, NEK7, RNPS1, SRGAP2C, COMMD3-BMI1, DUSP16, OBI1, PSMG2, CDCA7, XRCC3, TRAPPC10, SNX25, PTBP1, NUF2,
HYCC1, PPP1CC, DAXX, METTL17, INO80, SCMH1, ZBED8, KRR1, GMCL1, KANSL1, NUP54, PMEPA1, RPP30, UGDH, MSH2, NOM1, PDPK1, ITGA2B, ISY1-RAB43, LSM2, MPG, CKAP2L, POGLUT2, ZNF700, CENPE,
DPEP2, ZBTB14, ORC6, CITED1, TREX1, RPA3, JADE1, CDK4, NUDT15, SSH2, SRRT, CDCA4, ING3, CCDC9, ARHGAP19, CHAF1B, LSM4, HNRNPUL1, ZNF395, BAZ1B, USP47, SSRP1, NIN, PPRC1, PRKD3,
CENPQ, CGGBP1, DSCC1, EME1, VEGFB, NCAPD3, RAD51AP1, NHLRC2, ZNF850, AATF, AS3MT, KHDC1, TLCD4, HOXC9, HOXA6, ZNF598, FAM111B, HNRNPU, NXT1, TP53BP2, RAD51, CENPF, ENPP1, MIS12, AIF1L,
SPAG5, PRELID1, CARD8, DDX11, GMNN, ARK2N, BORA, KHSRP, RBM42, SUZ12, MRPS34, STAMBPL1, GRK2, PGAM4, SNRPB, EGLN1, LRIG1, AP2S1, SORBS3, MNS1, NSD2, CEP20, CIZ1, P4HB, LMNB1,
PRPF3, PDCL, CDC25C, SUV39H1, NEDD4, MZT1, MIS18BP1, SIRPA, HPDL, NUP214, E2F7, CKS2, CEP15, RRM2, TTC21B, CPSF7, RIBC2, DYNLT2B, WDR62, TROAP, FIRRM, SRGAP2B, PLEKHF2, FANCB, MTFR2,
GPRIN1, STT3A, STK24, MRM2, MAPK9, THUMPD2, SAFB, MFHAS1, OTUD3, USP28, WEE1, SPAG1, HAT1, ATP6V0A2, RESF1, UCK1, TADA1, SLC25A25, PPIL3, FGFR1, PIF1, MAD2L2, CDC7, SLC7A11, KLHDC4,
SMARCA5, HCFC1, PSMC5, FBXO45, SANBR, USP13, RBL1, ASTE1, SETD1A, TNFAIP8, SRSF2, TMEM237, CTNNA1, UBE2V2, ARHGAP33, MEIS2, CNOT9, DSEL, TRAIP, SMCO4, STMN1, ATL2, THOC6, PROSER3, UBE2C,
EMSY, PSMC1, POLR3K, SF3A2, PXMP2, SLC8A1, PER2, GOLGA8O, DHRS13, GAS2L3, HAX1, GPATCH1, PRPSAP1, TPM4, SFSWAP, SAAL1, SMTN, POLR1B, CCNA2, ZDHHC20, DIAPH3, KIF14, KNOP1, IFT22, UBE2J2,
SMOX, PHF1, ARHGEF10, CENPL, RBBP6, DPY19L1, ZNF503, HNRNPK, FANCE, CDC25A, KAT7, KBTBD2, MRPL37, CKAP2, TBC1D31, RRAD, ST3GAL4, NUP85, SARNP, TTK, FOXM1, FZR1, CLASRP, FGD6, NUDT1,
CDC6, HNRNPL, NFIB, CASP8AP2, RUNX1T1, ELP5, APOLD1, PCGF6, CHRAC1, TSEN54, SRSF4, TTF2, ITGB3BP, SLC25A19, LSM6, EEA1, LIN52, RCE1, PAX5, MIS18A, TLNRD1, MORC4, INPP5F, MEA1, TRIM56,
TRA2B, H1-0, SEPTIN11, PSIP1, USP39, TSEN15, CDKN2D, SRGAP2, GFER, SMNDC1, RAB27A, TUBB6, SSTR1, ICMT, PDS5B, H2AX, HNRNPH1, TBL1XR1, SET, DTYMK, GTSE1, TEDC1, LPGAT1, IGFLR1, SNX9,
UBXN2A, SPATA33, ATF3, LIFR, G2E3, DARS2, SLX4, KLHL11, CPSF4, TEDC2, USP25, RXRA, DUSP12, PHTF2, EXOSC2, MAP3K2, SEZ6, TAF5, RAVER1, TOR3A, PSMC3IP, BOD1, MRI1, POLD1, DHX15,
CENPX, NDE1, SF3A3, STK39, ODF2, CDC42SE2, SRP9, HMGB3, STIL, SMC1A, NFYB, HNRNPH3, GPD2, PDZD2, ARL13B, KIAA1958, WDHD1, RAP1GAP, NUDCD2, CASP2, USP12, BARD1, DPYD, SRSF7, MDM4,
NXPH2, APAF1, REEP4, SMAD4, TMEM65, ITPKA, DBF4B, MCM8, TCF19, KNTC1, TXNDC12, KIF20B, MTRFR, PRTFDC1, LRR1, NANP, PTTG1, UTP18, GUSB, PAXIP1, ZNF732, TOPBP1, RAB8A, SPDL1, MPHOSPH9,
HNRNPR, PACSIN2, CEP63, ING1, SLC25A40, ARL6IP1, ZC3H18, PKP4, TENT4A, LMF2, RNASEH2C, SLC12A4, CPNE2, MCM10, BUB3, SYPL1, SNX5, TIMM10, CENPI, BRD4, KIF22, MTHFD1, DBF4, SP3, IQCC,
PHF3, GGH, PPP2R2B, MTHFD2, SMC6, FKBP5, XPO1, ANKMY1, DCK, SMC5, PCNX3, IPO9, EEF1E1, CBX2, USP1, ZNF473, CCNE2, HEG1, H2AZ1, MYO19, BMAL2, MACROH2A1, DUS3L, SLF2, ELOVL5,
GABRQ, VEZF1, SKIDA1, FANCI, UGGT2, BCL2L12, LMNB2, MSL1, KIF15, SPIN4, C1orf35, BRMS1L, CEP70, CEP57L1, LSM14A, NAP1L4, DPM2, TBC1D15, ASF1B, BRCA2, ATP13A3, CCNF, SRSF3, MSANTD3, SIN3A,
CENPP, CACYBP, FAABTP, PTP4A2, HID1, RFC5, CREB1, NUP98, HNRNPA3, SEPHS1, MCMBP, EDIL3, TTLL4, SLK, TRIP13, NDC1, CCND3, RGS12, ZBTB2, SAPCD2, NUP50, ANLN, IRAK1, PPM1D, KCTD9,
KIFC1, CTSV, CNKSR3, ZNF354C, SNIP1, PCBP1, CHEK2, SH3GL1, NAA15, SPSB4, IQGAP3, NUFIP1, RASSF1
